Organism: Homo sapiens
Source: Harmonizome dataset LINCS L1000 CMAP CRISPR Knockout Consensus Signatures
Set type: gene perturbation
Association: gene-gene associations by differential expression of gene A following perturbation of gene B
Measurement: gene expression by L1000 assay

Increased expression (250):
GNAS, SERPINB2, LGALS3BP, KCNJ16, GABRP, POSTN, SLC4A4, ANK2, IFI27, ARID4A, IFI44L, INAVA, PEG3, COG7, MX1, SCGB2A1, MEIS2, CXCL8, ADD3, SOBP, PEG10, ASAP2, TNFAIP3, PRKCA, IFIT1,
ADGRL2, CAPN3, MYBPC1, FHL1, LCN2, CRABP1, CEACAM1, BHLHE41, PNMA2, MVP, HSPA1A, MARCKS, ASS1, CLDN10, AOC1, PROM1, HSPH1, AKAP12, IFI44, MEIS1, ZFP36L2, KLHL41, A2M, ROBO1, IL17RB,
BAMBI, NCOA3, MGLL, GOLGA8H, FMO1, OAS1, QPRT, HERC6, MICAL1, CRABP2, DLK1, G0S2, NRCAM, AKR1C2, NFASC, MEN1, PI3, SOX11, SLC6A14, ABCB1, CXCL6, KLF2, PKD1P1, CX3CL1, CHGB,
ALDH1A2, HSPB1, DKK1, WT1, GOLM1, PBLD, KLF4, ABCG2, OLFM4, AOX1, FCGBP, PITX3, CCL20, CXCL1, ZIC1, BBOX1, SRPX, MPPED2, ANXA3, HERC5, TTN, SLC2A10, HSP90AA1, ATP1A2, CDC45,
TYRP1, TNFRSF10B, RBMS1, XAF1, EGFL6, NES, TM4SF1, TCTA, MACF1, CTSG, KCTD12, PBX3, CRISP3, ALDH1A1, ZNF423, EIF5B, NPIPA1, BST2, DZIP1, NEFM, ITGAM, PTGER4, RHOBTB1, MTMR11, BEX1,
TOX, PARP12, CASP7, IFI6, HNMT, ALB, C7, PABPC3, GSDME, COL1A2, ACTA1, B4GALT5, IGSF3, BMP2, KLF9, PBX1, RIN2, ADAT1, GCNT3, ISG15, ECM1, LTF, GOLGA8A, PAPSS2, SLC2A3,
PER3, LIMA1, TUBB2B, UBE3B, DDX21, SNX7, LAMC2, PLAT, PCSK5, DEFB1, SLC7A1, ARPC1B, MPDZ, KARS1, TMCC1, C14orf132, SSPN, SPINK1, GNA13, GPRC5B, ABCA5, CRYBG1, VILL, STX16, KLF7,
LAMB1, AKR1B10, TIMM22, DNAJC10, MUC5AC, PLCE1, KRT14, RBM26, USP47, RARRES1, RPN2, ZBTB38, DDR2, CP, CKM, CAND2, BLM, PLEKHA1, NACC2, CFI, NBEA, SYT11, LGALS4, IFIH1, CAMK2N1,
STAU1, S100P, SHFL, PCOLCE, HSPA9, TRIM29, CALB1, ABAT, SLPI, SLC67A1, NAV2, SPRED2, IFIT3, SCGB1D2, TFPI2, GLOD4, EIF6, CDH2, HSD17B2, ENPEP, NTRK2, MYOZ2, UGT2A3, MUC16, PFKP,
HSPA8, FBN2, SP100, ADAR, CDV3, ANKRD11, VCL, EML4, MSL1, BAG3, ZMYND8, LAMA3, KIF3B, FN1, MMP7, WASL, FRMD4B, AFP, LARP1, PNMA8A, PLK2, IFRD1, TRIM44, OAT, TLE4

Decreased expression (249):
MAP7 TMEM14B HBB GREM1 CYB5A CXCL9 TSPAN13 SDC2 NMU AMIGO2 EVI2A COL11A1 NNMT CLU CRLF1 FASN MBOAT7 COMP ZBTB18 RBX1 CKS2 S100A4 CD9 JCHAIN SLC30A1
CPA3 CNPY3 PRDX2 SLC1A1 PTMS CD48 COXFA4 PTK2 LSR DSE RNASE1 HLA-DQA1 SERPINF1 GPX1 KCNS3 BCL11A METRN GSTO1 CRIP2 ATP6V1D GNG10 PSMA6 VAMP8 SCNN1A TM7SF2
RAB25 RPA3 CD320 RSL24D1 MCUB RLIG1 MAD2L1 CNIH4 SERPINI1 CST3 CST6 SPTSSA AXL TXNDC9 MPC2 CLDND1 FBXO28 HOPX GZMB TMEM158 TPSAB1 ADIRF SFTPA2 GNAO1 RNF5
C1QTNF3 PID1 LSM2 ASPN NDUFB6 SLC39A8 TMEM126B CCR2 SFTPB RRS1 EXOSC4 POLE3 SFRP4 IL7R TMEM70 ECT2 NAT1 SFTPD SFTPC CYTIP DCXR STMN1 GADD45G ICA1 ITGAE
EAPP NVL ZNF226 RAPSN LTB UBE2S SKIC8 GLUL DLEU1 GZMK PBK TPGS2 TFR2 TMX1 COMMD8 RGCC PTS GET3 LILRA4 ECI2 COXFA4L2 RARRES2 PRKCZ HBD SNRNP25
COPS7A CCNB1 KRT10 PLK1 SLCO4A1 CHKB APOC1 SERPINB9 KIT PMP22 CCL19 APMAP ZNF586 HK1 DEGS1 CARMIL1 TXNL1 PXMP2 COL10A1 LRRC15 NRGN ELOVL5 SKIC2 CTSH DCK
ZSCAN16 HSD17B8 AHSP DMAC2L RAMP1 PPP3CA TSEN34 ETS2 MYCL CYP2B6 NPM3 PSMA2 CD2 H2AZ2 PTGES2 NDUFB5 HMGB3 ACOT13 GAS6 HLA-DMB SHROOM2 THY1 EEF1E1 LDOC1 GCHFR
HSD11B1 SDS HLA-DPA1 TBL1XR1 EGLN3 THBD RACGAP1 MRPL12 PCSK6 IGFBP2 CILP NARF ID1 ABT1 TMPRSS4 TGFBI IDO1 TOMM22 KLRB1 ILK ACTL6A FOXA2 CHMP5 TCL1A ESR1
EGR3 GCAT SUV39H1 MRPL42 GOLT1B UBE2E1 SRP54 SEC23A TNFRSF17 LBH CHMP6 ADIPOR1 SFN CBFA2T3 NUDT1 EPPK1 IL18 MIOS RAD51C PLPP1 ITGB3BP UBE2N ALDH2 NFE2L3 PRF1
PDGFRL GRHL2 MRS2 FAM162A SLAMF7 ASF1A ALAS2 RAB40B MRPS12 CST4 PRUNE1 VKORC1 CENPX CCR5 SPINT2 FCGR2B CD46 SLC27A5 CRBN CD27 FAAH ERBB3 ARPP19 COMMD10

Set: NPC1L1
NPC1-like 1. The protein encoded by this gene is a multi-pass membrane protein. It contains a conserved N-terminal Niemann-Pick C1 (NPC1) domain and a putative sterol-sensing domain (SSD) which includes a YQRL motif functioning as a plasma membrane to trans-Golgi network transport signal in other proteins. This protein takes up free cholesterol into cells through vesicular endocytosis and plays a critical role in the absorption of intestinal cholesterol. It also has the ability to transport alpha-tocopherol (vitamin E). The drug ezetimibe targets this protein and inhibits the absorption of intestinal cholesterol and alpha-tocopherol. In addition, this protein may play a critical role in regulating lipid metabolism. Polymorphic variations in this gene are associated with plasma total cholesterol and low-density lipoprotein cholesterol (LDL-C) levels and coronary heart disease (CHD) risk. Alternatively spliced transcript variants encoding different isoforms have been found for this gene. [provided by RefSeq, Oct 2009] (NCBI Entrez Gene Database, 29881)
Link: https://ncbi.nlm.nih.gov/gene/29881
